Organism: Homo sapiens
Source: Enrichr library RNAseq Automatic GEO Signatures Human
Set type: genes differentially expressed between conditions of a GEO RNA-seq study

Up-regulated or higher (250):
ACAD9, ACAT1, ACAT2, ADAMTS4, ADGRL2, AFF3, AK4, ANK1, ANLN, ANPEP, APLN, ARL10, ARMC6, ASF1B, ASXL1, ATAD3A, ATAD3B, ATG7, ATP5PB, ATP6AP1, BEX1, C5orf34, CACYBP, CALR, CAMK4,
CAP1, CARD10, CCDC18, CCNB1, CCNE2, CCNF, CCT5, CDC20, CDC5L, CDCA3, CDCA8, CDH13, CDK2, CDKN2C, CEP55, CEP85, CH507-9B2.1, CHAF1A, CHI3L2, CILK1, CKAP2, CLSPN, CNN3, COL1A1, COL1A2,
CPAP, CSE1L, CTXN1, CUTA, CYB5R3, DAXX, DBF4, DBI, DBNL, DCAF13, DCLRE1B, DCTN3, DDR2, DENND2A, DHCR7, DNAJB4, DNAJC8, DNMT1, DPYSL2, DRAP1, DSN1, DUSP7, E2F1, EBP, EIF3C,
ELAVL2, EMP3, ERCC6L, FADS2, FAM111B, FANCD2, FAR2, FBLN2, FGF12, FIGNL1, GAS6, GBP1, GLI3, GPSM2, GSTT2B, GUK1, H2AZ2, HMGCR, HMGN2, HNRNPA2B1, HOXA9, HOXB2, HOXC10, HPSE, HSPH1,
IFT25, JPH2, KCNK2, KCNMA1, KDELR2, KIF20A, KIFC1, LAMP1, LGALS1, LLNLR-285B5.1, LMNB1, LMO4, LOX, LOXL2, LSS, LY6K, MAD1L1, MAEA, MALT1, MANF, MCM3, MCM4, MCM7, MDK, MEA1,
MELK, MMP14, MRPS24, MTAP, MYRFL, NASP, NCAM1, NCAPD3, NCAPG2, NDC80, NDUFS5, NFATC4, NFIX, NR2F2, NSDHL, NT5DC2, NUF2, NUP155, OGDH, OXTR, P3H2, PAG1, PHTF1, PIK3R1, PIK3R3,
PIMREG, PLAAT1, PLBD1, PLK1, PLK2, PLOD3, POLR1E, PPDPF, PPIH, PPT1, PRDX2, PRKACA, PRR16, PRUNE2, PSPHP1, PTN, PUSL1, RAD54B, RAD54L, RBBP4, RECQL4, RFC2, RFC4, RFLNA, RFX8,
RGS3, RHOC, RNASEH2A, RP11-632C17__A.1, RPN1, RRM2, SACK1D, SAMHD1, SDF4, SEMA3D, SERPINH1, SF3A3, SH3BGRL3, SHB, SIM1, SIRPB1, SIX1, SLC1A3, SLC44A2, SLC71A3P, SMARCA4, SOX3, SPARC, SPART, SPATC1L,
SPON2, SQLE, SRGAP2, STIL, STMN1, TATDN2, TCEAL3, TCF19, TENM2, TENT5A, TEX30, TFDP1, TIMM21, TIPARP, TMEM106C, TMTC1, TPM3, TRABD2A, TRAPPC4, TRPS1, TTF2, TUBB, TWIST1, UAP1, UBE2C,
UROD, UTP11, VKORC1, WASF3, WASHC2A, WLS, WNT5B, XPO4, ZIC4, ZNF135, ZNF137P, ZNF257, ZNF347, ZNF382, ZNF395, ZNF415, ZNF433, ZNF626, ZNF677, ZNF700, ZNF727, ZNF83, ZNF844, ZSCAN18, ZW10

Down-regulated or lower (250):
SSH1, PLEKHA7, MIF4GD, MCFD2, KRT85, TIMP4, PARD3, ANXA8L1, CHGA, PLCXD2, GABARAPL1, CDKN1A, BLVRB, ATP10A, SOCS7, DEMA1, TCEAL9, ARX, SMOX, CHMP4C, MAML3, PTEN, DHRS7, UCN2, RGPD6,
RCAN3, KIF16B, RBM47, HDAC4, ZFAND4, LITAF, NIPA1, NKX2-8, ATRN, EPHB2, FGD6, IGFBP6, BHLHE40, GIP, DPP8, S100A4, FBXL21P, ULK1, JAG1, TMEM156, MMP24, CREB3L2, S100A16, SNX18P26, TTC7A,
MID2, ANKRD20A9P, C5, ALDH1A1, FRK, GSE1, AGRN, EPB41L1, PPP2R2C, CFAP263, ABLIM1, SPATA20, IRS2, MAP7, SLC2A3, PSD3, NAP1L2, TRIM59, QNG1, SLC9A2, TMEM51, WDR31, SLC22A3, CNNM1, SOX17,
PDE3A, GSPT2, LDAH, RPL9P8, SLC6A17, TFPI2, SLC46A1, INAVA, SBF2, SRGN, CLPX, FILIP1, SLC35F2, WDR72, FRG1BP, G6PD, PDGFRL, TRAF5, ZNF311, SPX, CALB2, CADM1, TFPI, ATP9A, NPAS2,
C19orf33, COL4A6, AKAP12, PIK3C2B, ARAP3, RAB11FIP1, PDE4D, LAMA5, PAN2, SHTN1, BEND7, ABCC2, PON2, CNTNAP3P2, STX1A, OR7E14P, PDE9A, SAMD8, NEDD9, CCNDBP1, ATP2A3, LGALSL, IREB2, GSTZ1, F2R,
TRIM16L, HID1, RPH3AL, HNF1B, SLCO1B3, DCBLD2, MMP10, PAPPA, PMEPA1, EEIG1, WNT7B, KLF13, EIF2D, FBXO17, GLI1, DRD1, DAPK1, MSL3B, SMARCE1, ADD2, PRAG1, AMBP, KRT87P, DMXL2, TRANK1,
BIRC6, NTS, MUC3A, ETV4, SLC12A6, CUX1, AADACP1, ZNF780A, MSX2, RSPO3, SLC16A4, MLLT3, HOXA3, PTGFRN, MGST1, TPD52L1, TSKU, RNF141, TAFA5, ATE1, HAVCR1, GARRE1, VTN, JUP, TRIM16,
FOXQ1, DNAJC12, ME1, PON3, APOBEC3C, ZNF280A, CH507-42P11.8, VPS13C, PLEKHG2, CYP26B1, EPDR1, WIPF1, INTS2, KYNU, PPP1R14A, ZNF597, RP3-407E4.4, PDE8A, HSPB8, F2RL1, XAGE1A, ARPIN, NEO1, TACC2, DYNLT3,
SCAND3, UGDH, PAPSS2, FES, IGSF11, NFIA, SLC22A15, COL4A4, BMERB1, ABCC3, BCAN, BCAS3, SULT2B1, ZMAT4, SLC45A4, COL26A1, PLCXD1, DENND10, RNF213, MSI2, ANTXR1, FZD3, KRT81, INSL4, SPTBN2,
GLI2, IGF1R, USP34, EVPL, NR1D2, IGFBP2, RHOT1, CUEDC1, RP11-443P15.2, GCLC, PTPRM, SHANK2, RUNX3, PNMA2, XAGE1B, ALDH3B1, BECN1, FOXA2, HOXD11, NALF2, PRKCQ, SIM2, MAP4K3, SEMA6B, SAT1

Gene list: Muc1-C Represses Rassf1A Kras GSE123860 1
Study: GSE123860
